Organism: Homo sapiens
Source: ChEA3 benchmark signatures
Content: genes that go up after a single transcription factor is knocked out, knocked down or overexpressed (GEO study)

Genes (222):
ABCA1, ADAM8, ADGRF4, AIF1L, ALDH1A3, ANGPTL2, ANK1, ANXA8, APCDD1, ARAP2, ARF4, ATG3, ATP5F1E, ATP6V1B2, BOP1, BYSL, CCDC25, CCK, CCL5, CCNE1, CDSN, CEMIP2, CFTR, CGAS, CHST11,
CLCF1, CLDN1, CMTR1, CNGA1, COL12A1, CRTAP, CSF1, CTNNBL1, CTU2, CXCL1, CXCL10, CXCL2, CXCL5, CYLD, CYP1B1, DCDC2C, DDX60, DENND1A, DHRS9, DLG5, DNM3OS, DOCK8, DOK1, DPEP1, DUSP7,
ECM1, EFNB2, ELFN1, ELMOD1, ELMOD2, EMP1, ENDOD1, ETS2, EXOSC2, FBLN2, FEZ2, FHL2, FLNB, FMN1, FRMD4A, FXYD5, GCNT3, GET1, GGCT, GJA1, GML, GNB4, GPD1, GRWD1, GTF2H1,
H1-1, HAVCR2, HERC6, HOXC4, IFI44, IFIT1, IGSF11, INHBA, IRF7, IRF9, IRGM, ISG15, ITGA2, ITGA5, KALRN, KANK4, KIFC3, KIRREL1, KRT13, KRT15, KRT19, KRT23, KRT6A, LFNG, LGR6,
LIMD1, LOXL3, LRRC8D, LTV1, MAF, MALAT1, MAP2K3, MCC, MCUR1, MGP, MINDY3, MIR15B, MIR27A, MIR505, MNDA, MRGPRX2, MRPL36, MRPL46, MRPS26, MRPS28, MRTFA, MSLN, MTMR10, MUSTN1, MX1,
MX2, MYC, MYOCD, NAA20, NCBP2, NDUFAF4, NECTIN1, NFKBIZ, NGF, NIPAL1, NPNT, NPY, NUBP2, OAS2, OAS3, OLFML3, OTUD6B, P4HA3, PADI1, PADI2, PADI3, PCYT1A, PDK4, PFKFB2, PHLDB2,
PIK3R6, PIM1, PINX1, PLAC8, PLAUR, PLS3, PMP2, POLQ, PPBP, PRKG2, PTGS2, PTPN21, RASSF8, RDH10, RELT, RFLNB, RGS20, RMDN2, RNASEH2A, RPS6KA4, RRP12, RSAD2, RTN4IP1, RTP4, RUFY4,
S100A16, S100A7A, SARDH, SBSN, SCARNA13, SCGB1A1, SDC1, SELL, SEMA5A, SH2B2, SLC20A1, SLC25A10, SLC39A11, SMAD6, SMAD7, SNORA33, SNORA75, SORBS1, SRGAP3, STAT1, STEAP4, STXBP1, SULF2, SYT13, TFPI,
TGFBRAP1, TIGIT, TIMP1, TMEM171, TNFAIP3, TNK2, TNNT2, TOM1, TOMM5, TRIM21, TRIM44, TRMT61A, UBE3D, USP16, USP18, VDR, VPS8, WDR4, WFDC12, XAF1, XDH, ZDHHC23

Experiment: IRF9 OE HUMAN GSE50002 CREEDSID GENE 1654 UP
